Set: CCDC134
Species: Homo sapiens
Database: Harmonizome dataset LINCS L1000 CMAP CRISPR Knockout Consensus Signatures
Description: coiled-coil domain containing 134.  (NCBI Entrez Gene Database, 79879)
Link: https://ncbi.nlm.nih.gov/gene/79879
Set type: gene perturbation
Association: gene-gene associations by differential expression of gene A following perturbation of gene B
Measurement: gene expression by L1000 assay

Increased expression (250):
COG7 HSPB1 CXCL8 TNFSF10 CA12 S100A9 SLPI BAMBI BBOX1 EIF5 ANXA1 SSBP2 SERPINB2 S100A8 DOK5 WFDC2 DIPK1A S100P SCNN1A FABP5 ZNF277 ASS1 PITX3 MEG3 EMX2
S100A7 CSTA TSPAN12 RGCC MLF1 ARMCX2 FOXG1 CCNG1 RGS10 CPM NMRK1 WDR7 MT1X KRT23 DLK1 TPM4 TTN AK4 ITM2A SLC2A3 SCGB2A1 ABLIM1 PLCB1 FOLR1 DNAJB9
CNTN1 IL6ST MNAT1 EYA2 MSLN MAFF CLEC2B CDH2 ARHGEF3 CLNS1A IER3IP1 RGS4 OXA1L MT1F NPM1 BTG2 HSPD1 TFPI STXBP2 ATP5F1C ZNF91 NEBL COL6A3 GATA6 SERPINA3
CFDP1 CORO1A PLIN3 AKR1C2 MUC16 LTF OXTR FCGBP MYOF ANXA2P2 AKR1C3 NSA2 PELI2 POPDC3 IL10RB CXCL1 KLHL41 LDB2 MUC4 ID4 SAT1 HSPA2 PRKCQ ARMCX3 CARMIL1
RSL1D1 LMCD1 TOX TSPAN31 MECOM PNMA2 PPP1R15A YPEL5 RASGRP1 HEY1 RPL14 COL3A1 GPRC5A SLC4A4 GPM6B LY96 CCNB1IP1 KLHL24 STATH TMEM47 CRABP2 HSD11B2 RMND1 CLDN10 MRPS16
PIR CCL20 MT1H MED6 ACTA1 DDX11 DRC9 NSG1 ERBB4 F2RL1 MSX1 PI3 PMAIP1 MEIS2 SLC2A5 GABRP HOMER1 PNRC1 PENK KCNJ2 ELF3 CRK NOL3 ANXA2 ATP5MC2
MEN1 C1orf54 RAP1B MAGEA3 RCAN1 NR1D2 UQCRH ARHGEF6 AGPS TMEM230 KRT15 LETMD1 SELENOT DAZAP2 ZNF706 LRRC17 EAPP ARPC5 TXNL1 CRIPT MYL6B AZIN1 LZTS3 KHDRBS3 B3GNT2
UQCRC2 IFT52 JUN SPATS2L TNNT1 KRT14 SERPINB9 GYPC TSPAN6 ISG20 TSPAN1 CDK7 GASK1B CCN2 MYBPC1 PLSCR4 TNNC2 NME5 OPTN COG5 SKP1 SHTN1 NXT2 NDUFS4 CEBPD
BCL2A1 MYL12B SLN PDE4B ARPP19 NDFIP1 TMEM100 COX4I1 AQP3 AKR1B10 GSTA1 PRDX3 KRT6A ANG RIOK3 TKTL1 POSTN CFAP20 PTHLH PBX1 PCLAF MT1G SH3YL1 KLF6 UBE2B
GMFG FABP7 PRSS21 CALB1 MAGEH1 FZD6 CDC42 ACOX2 BDH2 ADM IFT20 RBM3 AKIRIN1 ZFP36 DNAJB4 MYL1 ADGRL2 SPATS2 S1PR1 MXI1 PSMD10 CHRNA1 NREP SLC2A10 LXN

Decreased expression (249):
ADO, APLP2, ARNT2, DNAJA3, NOTCH2, SPRED2, NBPF10, MAP7, SLC5A6, FGFR3, PLXNB2, FOXM1, EEF1A2, MYBL1, NEAT1, TPSAB1, CEBPA, SLCO4A1, CD40, TGFBI, RAPSN, HYOU1, CHN1, MX1, FASN,
DEGS1, EIF3B, SKIC2, PAFAH1B1, SLC7A5, REG3A, EIF5A, CCL19, CCN3, TMEM158, PILRB, LY6E, ELN, TNS3, DHCR24, STIP1, PIEZO1, COMP, ISG15, CST3, BLTP2, ACKR1, RRAGA, MICAL2, SNX13,
GPNMB, GREM1, ZNF589, OBSL1, WDR13, MPRIP, INPP5A, BST2, IL7R, IFI6, SLC20A1, PRDX2, CRISPLD2, IRAK1, INTS3, CXCL11, FEN1, PLXND1, COL4A3, SMC1A, CLU, RSAD2, ZBTB18, MICALL2, LTBP2,
CD320, MCOLN1, METRN, MAEA, MFHAS1, ZMIZ1, H1-0, NFATC3, TIMP1, PRKCZ, CBFA2T3, SLC43A3, COL10A1, SMARCA4, PRRC2A, KANK2, RAP1GAP2, OAS3, TGFB1, NMU, KRT8, GAS7, SIDT2, LMNB2, ABCA2,
ACSL1, INTS1, KIF18B, CSK, GANAB, CCP110, CBX6, CPE, SLIT2, TXLNA, NSD2, ATG4B, STK25, FBLN1, TM7SF2, TARP, MN1, CPA3, SPHK1, SPON2, ZBED1, TAX1BP3, LDOC1, CSGALNACT1, AQP1,
ITPR3, CCNF, PRKCSH, TSPAN4, GET1, SPINK2, WARS1, FAM111A, RANGAP1, CXCL9, QPCT, GNA15, CHD1L, PSMD2, TXNIP, DVL1, L1CAM, MB, PDGFC, MAN2C1, MMP2, SEMA3C, LRFN4, HLA-DQA1, JCHAIN,
CCNL2, XPO7, CAD, SLC19A1, ORC1, MMP7, COL4A2, CLSTN1, ACADVL, TRIM37, IPO9, GPX3, BMP4, LONP1, P4HB, PRPF3, CBS, PACSIN2, FAM53B, EMP3, DSE, ACTN4, FARSA, SPOCK1, CCDC92,
MGLL, MCM7, SLC36A1, ESPL1, HGS, SLC23A2, GUSB, NUMA1, IQCE, PLEKHM1, PLCB3, RXRA, TACC3, CYP1B1, NUAK1, CTBP2, PFKL, SLC37A4, CLIC3, SNRNP200, WTAP, AP2M1, HOXC6, SRRT, CDCA4,
RABEP2, PLEC, CST6, ARHGEF18, GPAA1, ARHGAP1, POLA2, KCNK3, GLB1, DNM1, ZBED5, CIZ1, HAUS3, GLUL, GAA, FGFR1, FZD2, AXL, PLXNB1, PNPLA6, MTCL1, AKT1, GSTT1, TEX261, ALDOA,
IRS1, PMEPA1, CHKA, NCAPD3, PHLDB1, TBC1D16, SLC6A8, LRRC47, CLK2, PHACTR2, ADAT1, PI4KB, CD79A, BAHCC1, COL6A2, BRD4, ARHGEF40, ABL1, CAMTA2, TMEM63A, FKBP4, BCAP31, C4BPA, RBM10
